Organism: Homo sapiens
Source: Enrichr library LINCS L1000 Chem Pert
Set type: genes differentially expressed after treatment with a drug or compound
Resource: https://clue.io/

Up-regulated or higher (59):
POU5F1P4 BAZ2A HSPH1 MELK KCNMA1 C11orf71 ERLIN1 ADH5 C5 SLC27A3 C6orf62 PTK2B AMT ZNF586 OR10H2 CRKL LAP3 APOE ANXA2P2 DR1 UBE2C CCND2 ADCYAP1 PRY CLN3
TCP10L3 AKAP9 ABR DTNB CASP1 ANKRD12 AURKB HUS1 BAP1 EDA PPP2R2D IGHM ANXA11 CFH EDEM3 ODR4 EPOR UBQLN2 MBNL1 CCR9 AP2S1 AKAP8L AMZ2 HADHA ANKRD36BP2
DCUN1D4 FOXC2 NREP CD81 BSPRY ADCY2 NRG1 MNAT1 PKP3

Down-regulated or lower (41):
ZNHIT2, PPP2R5D, COPZ1, ASMTL, NPRL2, ASS1, ASAP2, FXYD6, DTX2, CCL5, CAD, EBP, ZNHIT6, GCAT, HSPA1A, CD164, EYA2, FSD1, RADX, JADE2, CXCL2, TAF6, ARHGAP33, CYP4F11, RUVBL1,
PTPN1, ZNF783, GCLC, H2AC16, MTCL1, PAFAH1B3, CALM1, API5, SLF2, ALOX5AP, HBB, ARHGEF17, CA4, TDRD3, LPGAT1, LRRC15

Gene set: CPC010 A375 6H-BRD-K06765193-10.0
